CPC009 VCAP 24H-BRD-K96704648-10.0
Homo sapiens, Enrichr library LINCS L1000 Chem Pert

Set type: genes differentially expressed after treatment with a drug or compound
Resource: https://clue.io/

Up-regulated or higher (49):
NPY, CLN8, ZNRF4, ZNF93, ZC2HC1C, ZPBP, LYRM1, ZNF84, CD84, BUB1, DAXX, HGF, AP1M2, CDKL5, PSME2, ATP5MJ, IGF1R, ATG9A, TFDP1, ZP2, EXT1, GFI1B, ZRSR2, KNG1, CREB3L1,
CCDC144A, LAGE3, DPY19L2P2, ZNHIT1, ATXN2L, STAT5B, CHIC2, ZNF839, CNPPD1, GAP43, GPATCH3, ARHGDIB, NOP14-AS1, FXYD3, OXCT1, APOE, COMT, ARID4B, DNPH1, ATP2B1, FERMT2, ANKRD27, COL5A1, KNOP1

Down-regulated or lower (22):
- ACTC1 (actin alpha cardiac muscle 1)
- AMZ2 (archaelysin family metallopeptidase 2)
- ARRB2 (arrestin beta 2)
- ASGR1 (asialoglycoprotein receptor 1)
- ATP2B2 (ATPase plasma membrane Ca2+ transporting 2)
- ATP2B3 (ATPase plasma membrane Ca2+ transporting 3)
- ATP9A (ATPase phospholipid transporting 9A)
- CCNB2 (cyclin B2)
- CDK10 (cyclin dependent kinase 10)
- CSGALNACT2 (chondroitin sulfate N-acetylgalactosaminyltransferase 2)
- DCAF11 (DDB1 and CUL4 associated factor 11)
- EI24 (EI24 autophagy associated transmembrane protein)
- FKBP4 (FKBP prolyl isomerase 4)
- FMO2 (flavin containing dimethylaniline monoxygenase 2)
- GNG5 (G protein subunit gamma 5)
- HDGFL3 (HDGF like 3)
- HGD (homogentisate 1,2-dioxygenase)
- HS3ST3A1 (heparan sulfate-glucosamine 3-sulfotransferase 3A1)
- P4HA2 (prolyl 4-hydroxylase subunit alpha 2)
- POLD4 (DNA polymerase delta 4, accessory subunit)
- PRKACA (protein kinase cAMP-activated catalytic subunit alpha)
- TUBB6 (tubulin beta 6 class V)
